# Profenamine

Organism: Homo sapiens
Source: Enrichr library LINCS L1000 Chem Pert Consensus Sigs
Set type: genes differentially expressed after treatment with a drug or compound
Resource: https://maayanlab.cloud/sigcom-lincs/#/Download

Up-regulated or higher (245):
EBP, UGDH, APOB, OLR1, ANXA4, SPRED2, ZNF165, IRAK1, SHTN1, APOA1, HERPUD1, TBL1XR1, VEGFB, ZSCAN31, TCTA, EFR3A, ATAD2, INSIG1, FADS1, CPE, ALDOC, COL9A3, CD59, DHCR7, EXT1,
SERPINA3, ERG28, BLNK, GPNMB, ALDH2, ATP5F1E, IGFBP2, CHKA, CETN2, SLC9D1, TP53I11, RTL8C, TMEM255A, HIP1, SH3GLB2, PBX3, CAPG, ZFP36L2, PCBP2, PERP, UBXN7, STIP1, SRC, CCNI, EXOC5,
NDFIP1, BCAP31, KPNA4, EPN2, GATA6, SOX11, PXDC1, MYO1D, ATP6V1D, GPSM2, TMEM135, ATP6AP1, AREG, THBS2, SORL1, DLG5, KCTD12, SCML1, MSMO1, PPM1H, CPD, CALR, CALCOCO1, SPINK1, CRABP2,
SLC38A1, S100A10, TRIB3, HOXC6, TLR4, NRP1, SIRT3, HMGCS1, SPATS2L, APLP2, GANAB, TM4SF1, TM4SF4, FDFT1, PTPRE, PRDX1, ABHD2, VWF, PGD, SFXN3, DPYSL3, CDH13, OBSL1, CHI3L1, NR3C1,
GSTT1, MMD, AKR1C2, ZHX2, BRINP3, BSG, SREBF2, SERPINA1, G6PD, FOXN3, EIF2S3, GPX4, CYP51A1, PRDX2, TFAP2C, MAOA, PHLDA1, TBC1D8, ZBTB18, NPC2, ACTB, PHACTR2, DBI, DENND4C, KLK11,
GOLM1, F5, JADE3, ZSWIM8, CYP1B1, PKM, MXRA7, GSTA1, BASP1, AKR1C1, PLBD1, CD9, CDIPT, LSS, FZD6, VGLL4, CHEK1, IDH1, WLS, CEMIP, ACAT2, CYFIP1, LAMP1, SLC6A8, ZKSCAN1,
SLC7A7, PEA15, FN1, AQP1, VASH1, NMU, DSTN, MAGEA4, GPATCH8, GNAS, MAGEA6, UCP2, TNS1, ENTPD1, PEG10, POR, PDE8B, ACSL3, SCARB2, COX7C, PBX1, BIK, ALCAM, SCD, DHCR24,
MN1, FMR1, HDAC5, LDOC1, ACKR1, FGA, ANPEP, ATP9A, ANXA5, ALB, SPINT1, CYP1A1, IDI1, KRT18, COL9A2, MYL6B, TRAM1, ADCY1, EML4, WNK1, ANG, TXNIP, LSM5, MST1, KLHDC2,
TIMP1, PLCB3, CX3CL1, RAB2A, SCP2, SC5D, IGFBP4, MAGEA12, CAT, FADS2, SQLE, VTCN1, QPRT, HACD1, CRYBG1, MEIS1, ANXA11, FTO, SH3YL1, GABRE, ENG, NGRN, MGST3, ZFHX3, NUSAP1,
NSDHL, YBX3, LDLR, ZNF395, SLC67A1, IRS2, DSP, PKD2, MRPS16, ZNF768, DAP, HLA-B, FGG, SCGB1A1, APOLD1, VAT1, LRP5, ANO1, SFTPB, PTGIS

Down-regulated or lower (245):
PTGDS, MOXD1, PRKACB, FRZB, GPRC5A, SOSTDC1, JUN, MAST4, RPS4Y1, SLC39A8, RSAD2, CCL18, ATF3, EIF5, VCAM1, PRAME, TNFRSF12A, PUS7, TCIM, CD96, BYSL, SCGB1D2, CYP26B1, TRH, CTSK,
GPM6B, UGT2B17, TNFRSF17, CASP10, MRPS2, KDM5D, CCND3, SERPINB9, LCP2, ADM, SNCAIP, PDGFRA, ATP1B2, RBP1, STUB1, HPGDS, HSPA2, MATN2, ARG1, LAMP5, STX1A, VDAC3, SFRP1, SCO2, GZMA,
DLC1, GYPC, GCH1, UBQLN2, ENTPD3, BIRC3, EPHB2, KLF6, MT1F, ZDHHC6, ZNF274, DDX39A, DDX3Y, ANK3, BIRC2, CCN1, AIM2, CYTIP, GZMK, SLC39A14, GJA1, FOS, PTPRC, PPP2R3C, GALC,
CXCL3, SYT1, UBE2I, PRF1, P3H2, ASPA, DNAJC7, DENND2D, ARHGEF10, CD69, NAV3, NUP85, OLFM1, MZB1, PRKCQ, RGS2, VRK2, MT1M, IPCEF1, ABAT, ISG20, CXCL14, CELF2, DDX60, NOL3,
TCTN2, TMEM45A, S100A9, BTBD3, TMEM176B, ELP1, TXNDC9, RELN, FAM171A1, MTERF3, PF4, RELB, GPA33, XAF1, OGFRL1, AMD1, TUBB4A, AOC1, SRPK1, HSD11B2, WTAP, IL2RG, GRWD1, FASTKD5, CD38,
NXT1, CTSW, ID1, SEMA3A, TNNT1, GBP1, CYTL1, SUV39H1, LDB1, HDAC9, CSRP1, PCNA, SACS, CITED2, FCGR3B, PLIN2, COL1A2, SELENOW, DUSP5, ITM2C, FYB1, GAS7, IL5RA, SLC44A4, BCL2A1,
BPHL, CDC20, SERPINB4, CCN2, C1S, CALB1, PPIF, COL5A2, KAZN, LY75, ICAM2, PLK2, SOX9, SRSF3, DNAJB1, FSTL1, P2RX5, CEACAM1, NLGN4X, CXCL9, JCHAIN, TCN1, SNRNP25, TFF3, RNF144A,
EIF1AY, DYRK3, KIAA0753, IER3, CCP110, CSGALNACT1, PI3, PTGER4, TSPAN1, MAL, PLAUR, PDK1, ACKR3, PTGER2, EAF2, PPCDC, NUP153, TTN, PIP5K1B, ANK2, TMEM176A, VEGFA, SUCO, CXCL1, RPA1,
CXCL8, TAGLN, KRT16, RHOF, CADPS2, CFH, NELL2, CLEC2B, CHSY1, FEM1C, APOBEC3G, CLIC5, PARM1, FMO1, HBB, NOP56, HSPB8, S100A8, CLTB, PFKFB3, GZMB, SMOX, HBEGF, PMPCA, HEPH,
IRF1, NKG7, SERPINB6, CD48, GATM, DDX10, VLDLR, ATP2B1, WDR3, S100A7, ECI2, EVI2A, TSPAN7, CDC42SE1, NCK1, CXCL12, NID2, CENPU, RAPGEF2, HBD
